Gene list: oltipraz
Species: Homo sapiens
Database: Harmonizome dataset LINCS L1000 CMAP Chemical Perturbation Consensus Signatures
Description: A 1,2-dithiole that is 3H-1,2-dithiole-3-thione substituted at positions 4 and 5 by methyl and pyrazin-2-yl groups respectively. (Chemical Entities of Biological Interest Ontology, CHEBI_77319)
Set type: small molecule perturbation
Association: gene-small molecule associations by differential expression of gene following small molecule perturbation
Measurement: gene expression by L1000 assay

Increased expression (275):
INPP4B, CEP57, TBXA2R, NUP160, TRPV1, PHKG2, BACE2, RASSF1, MTAP, IRAK3, SUPV3L1, E2F2, FANCA, TIMP1, DDB1, KATNIP, PTGDR2, TMC6, KIAA0753, MTMR2, CCDC86, ACADS, IL5, PDE6A, CDT1,
SLC28A3, EIF5, PLPPR4, CD320, CIAO3, CYLC2, ARPC1B, CCT2, SSPN, OXA1L, SLC43A3, CANT1, BAALC, TUFM, DNA2, DUSP2, IL13, NDUFS3, RNF32, ACSL6, KDM4D, SNCAIP, PSMD4, HTRA2, SLC22A4,
HSP90AA1, SLC30A10, GTF2H4, SCN3A, TIAM1, AKAP12, TINAGL1, STEAP3, GATAD2A, TFAM, DHRS7B, CALHM2, MAB21L1, CAPN11, NKAPD1, TPH1, CYP1A1, MAPK8, HGF, PTP4A2, PRPF19, MUS81, SLC25A21, TARS2, ZNF23,
DNAI4, CCT3, TNFAIP2, EML2, TLR4, TMUB2, TPK1, CFB, PTGES, SPEF1, IDH3G, PSMB5, CST6, NHERF2, PEX5, PTGER4, MAGEB1, CP, CST7, DYRK3, ADAMTS3, CLPB, NSD2, PLEKHS1, DBH,
AGTR1, VPS16, HSPA9, CPOX, TOP3B, DPAGT1, FEN1, GFI1, GMPPA, NDUFV1, DAP3, KIAA1549L, FARS2, CCN3, DTNB, ARL15, THADA, SFXN1, GSTZ1, STEAP4, EFCAB6, HSPA8, MEOX2, IDH3B, KRTAP9-9,
ZEB1, RPGR, TUBB4B, FLAD1, TSC22D4, TCOF1, IKBKE, ITGA1, TRAPPC12, TMEM223, ELOVL5, WBP11, CD14, SLC1A3, CPNE1, ACOXL, MTRF1, KBTBD4, MTM1, FAIM2, ACOX1, SERPINA3, MED13L, APEX1, DPP3,
FNDC11, RPN2, CLBA1, FAM90A1, LOC202181, CDK5RAP1, ABHD3, PMCH, EPB41L1, PRG4, TPSAB1, HROB, UBE4A, WSCD2, KIF22, NVL, CYP2F1, TOE1, SOX5, YEATS4, RNF121, KIF15, NMT2, MRE11, GCDH,
MSTN, SPIDR, PPARG, FZD4, TAS2R7, NEK1, NUP107, AAR2, TAP2, MTSS2, AVIL, FAF2, NADSYN1, UQCRC2, NR2C2, ZNHIT2, PEX26, PRRC2C, CNGB1, ADIPOQ, NBR2, DNAAF11, SERPINB4, ISYNA1, PTN,
RAC3, SNTB2, ACAD10, RDH5, LHFPL6, MRPL2, SERPINF1, PIWIL1, USP21, KLHL29, ZFPL1, RUNX1T1, SORBS2, MAP7D3, DOK5, B4GALT3, HIRA, JMJD4, PGGHG, GGT5, MTOR, RAB35, IRS2, GGA3, TENM3,
NFIB, SIRT4, PCNA, RHD, SEPTIN9, TTC27, ADIRF, NAA40, CAMK2G, SLC25A5, FAM171A1, SPDEF, INCENP, ADGB, TEKT2, ZMYND10, NEK11, TTLL5, ECM2, RCC1, HIVEP3, PDE12, LINC01963, ADGRA3, ENTREP3,
ETNPPL, ANP32B, MROH7, KAT5, JHY, SMC5, C8A, TUBB2A, TCN1, DLG5, RUNX1, FKBP2, RTEL1, ADD3, E2F4, CIDEA, DEPDC5, PRPS1L1, TNF, TNIK, GNB3, CKAP5, CACNA1E, NUP85, DDX49

Decreased expression (261):
FGFR4, NFATC4, TARBP1, NUDT9, ZNF134, RPS4Y1, ZNF586, ST6GALNAC2, ABHD6, PLA1A, CDH16, MYOZ3, KCNJ1, CTSV, BLNK, TBX4, LSM5, RAB3B, EGF, ATP6V1D, FZD5, WDR33, DPEP1, SGK1, LSM7,
IAPP, ARSL, REN, HERC6, NPHS2, ADAP2, DDX42, FAM162A, TCF21, TGFBR2, RPS27L, PLA2G3, LAMP3, COQ2, CDH1, THOC7, ZNF587, C1orf115, LEFTY1, ZNF419, ZFYVE16, MBD5, CER1, ALCAM, GM2A,
FXYD2, BEX3, SCARB2, CASP10, TAS2R3, OPRK1, CSF2RB, BFSP2, SLAMF7, CELA3B, PPA2, ATP6V0E1, HSPB6, MYOZ1, CLCNKB, EIF1AY, SLC6A4, HS3ST3A1, PKNOX2, ANXA13, CHM, CLIP2, BRWD1, SLC5A4, CPA2,
CYRIA, CARMIL1, LIN28A, LGALS2, BST2, LMTK1, TGFBR1, KMO, RAB40B, AUTS2, SHROOM2, CRNN, UQCR11, PLS3, NDNF, MAP3K1, USP7, STAT1, RNF8, CAMK2N1, NPTX1, TNNC1, RAB15, SERPINB9, KRT9,
GSTA1, ADM, NTS, AFP, GSTP1, LILRB4, MX1, NDUFC1, RNF7, AMPD1, NXN, FAM114A2, OAS2, SLC66A3, UTY, SLC7A11, LAT2, TMEM131, CD40, PPID, PDCD1LG2, PPP2R2A, COQ8A, PPFIBP2, IMPA2,
VAMP8, RAB3GAP1, FABP3, SNCA, RASA3, RIPPLY3, ZFY, NYNRIN, RABAC1, TOP2B, C1orf54, SERPINI2, PLD3, REG1B, ITGAE, ZNF132, GRHPR, NR0B1, UBE2V2, SEPTIN10, ADGRG6, SPINT2, ZIC3, VPS39, HDDC2,
TPM3, TNNT1, UPP1, GSTA4, SFT2D2, TSC22D2, HMGN3, CA11, SHTN1, BBIP1, C2CD2, NLRP2, TMPRSS11D, HP1BP3, CYP27B1, ELK4, CA14, ZNF223, NSG1, ZNF235, TP53I3, EHD4, CLPS, SP110, IRX4,
ACTN2, AAMDC, ACTR3, COX17, CEACAM6, TRIM23, TFEB, POPDC2, SLC5A5, TRIM3, ACAT2, CLCA2, CD300C, SLC3A1, EML1, INPP5B, L1TD1, SRC, NMRK2, MYL3, TKTL1, HMG20B, PAX1, MAPK14, CD72,
ZNF140, NANOG, CASP2, FOXF1, FRMD8, ATG10, LIG4, TOLLIP, NELL1, DESI1, IRAG2, EXOC5, DSCAM, ARL4D, UBQLN2, EEF1A2, TUBBP5, VWF, ATG3, TIMM13, ZNF263, ADAM5, EFR3A, PAX5, SELENOW,
SLC26A10P, OLFML3, QPCT, PLEKHO2, ZNF551, PCDHGA9, NDUFB2, LITAF, CHMP2A, CNKSR1, AMOT, SNRPD2, ARSD, EIF4E2, NKX3-2, AQP2, PLCB4, AP2S1, GVINP1, MAN2A1, PSEN1, AKR1B10, HESX1, CD38, BMP8A,
GPR176, CIAO1, GAL3ST1, GTF2I, CELA2A, KPNA1, PGAP4, ZDHHC18, AVPR1B, ZFYVE26, ETV7
